CPC008 HT29 6H-ncgc00189555-02-10.0
Homo sapiens, Enrichr library LINCS L1000 Chem Pert

Set type: genes differentially expressed after treatment with a drug or compound
Resource: https://clue.io/

Up-regulated or higher (12):
ADAMTS2, ADH5, ARL4A, C2, CTRB2, DCUN1D4, INPP1, PHGDH, SOX11, TMCO1, WNT7A, WSB2

Down-regulated or lower (12):
- ASAP2 (ArfGAP with SH3 domain, ankyrin repeat and PH domain 2)
- ATP6V0A1 (ATPase H+ transporting V0 subunit a1)
- CACNG4 (calcium voltage-gated channel auxiliary subunit gamma 4)
- CACNG5 (calcium voltage-gated channel auxiliary subunit gamma 5)
- FGA (fibrinogen alpha chain)
- LHCGR (luteinizing hormone/choriogonadotropin receptor)
- LSM14A (LSM14A mRNA processing body assembly factor)
- PPP6R1 (protein phosphatase 6 regulatory subunit 1)
- SIGLEC8 (sialic acid binding Ig like lectin 8)
- TM4SF1 (transmembrane 4 L six family member 1)
- TRAM2 (translocation associated membrane protein 2)
- ZNF821 (zinc finger protein 821)
